Gene list: ZM-39923
Species: Homo sapiens
Database: Enrichr library LINCS L1000 Chem Pert Consensus Sigs
Set type: genes differentially expressed after treatment with a drug or compound
Resource: https://maayanlab.cloud/sigcom-lincs/#/Download

Up-regulated or higher (247):
ACLY, ADIRF, ADM, AFG2B, AKR1B1, ANXA1, APOL1, AQP3, ARG2, ARNT2, ASPH, ATP6V1A, AZGP1, BANK1, BASP1, BAZ1A, BCL7A, BEX4, BICC1, BIRC3, BTBD3, C1QA, C2CD2, CA2, CAST,
CCK, CCL17, CCNE1, CCNL1, CD37, CD40, CD83, CDC25A, CHI3L2, CHORDC1, CHSY1, CKAP4, CNN3, COTL1, COXFA4L2, CPE, CSAD, CSTA, CTPS1, CTSZ, CUX1, CX3CR1, CXCL1, CXCL13, CXCL2,
CXCL8, CXCL9, CYBB, DDIT4, DDX21, DENND5A, DMXL2, DNAJA1, DNAJB1, DUSP5, EEF1AKMT3, EHD3, EIF4A1, EIF4G1, EIF5, EIF5A, ENPP2, F13A1, FAM13A, FCER1G, FGL2, FKBP4, FOSB, FOXA1, FUBP1,
FXYD2, G0S2, GALNT12, GALNT14, GATM, GJA1, GLUL, GNAS, GNG11, GOLGA8A, GOLM1, GPD1L, GPI, GPRC5A, GPRC5C, HCK, HES1, HK2, HLTF, HMOX1, HNRNPM, HNRNPR, HSP90AB1, HSPA1A, HSPA4,
HSPA6, HSPA8, HSPE1, HSPH1, ID1, ID3, IFI30, IFRD2, IL1RN, IL7R, IRF8, IVNS1ABP, JMJD6, JUNB, KCNJ16, KRT13, KRT17, KRT19, LAP3, LCP1, LEF1, LIMCH1, LMNB1, LTF, LXN,
LYPD3, LYZ, MAF, MAFB, MAGEA3, MARCKS, MARCKSL1, MET, MMP9, MS4A1, MSH6, MSMB, MTCL1, MYC, NBL1, NEFH, NETO2, NFKB1, NGRN, NKX3-1, NR4A1, NR4A2, NREP, NUAK1, NUP50,
OGT, OSBPL10, P2RX5, P3H2, PAK1, PANK2, PAX5, PCDH9, PCNA, PDGFC, PFAS, PFKFB3, PFKP, PGAM1, PGD, PGRMC2, PIGB, PITX1, PKM, PLA2G4A, PLEK, PLK2, POLG2, POU2AF1, PPARG,
PPAT, PPBP, PPIF, PRAME, PRKAR2B, PRPF4, PRPS2, PRR4, PSCA, PTP4A1, PTPN6, PURA, RAB8A, RAN, RANBP1, RAP1GAP2, RASGRP1, RBM47, RELB, RIN2, RNPS1, ROBO1, RRP12, RRS1, S100A2,
SCD, SERPING1, SET, SGK1, SH3GL2, SIK1, SIRPA, SLC16A1, SLC16A4, SLC2A1, SLC35F2, SLC6A8, SLC7A1, SLC7A5, SNRPB, SOD2, SPHK1, SPINT2, SPOCK1, SPRR3, STAR, STATH, SV2B, TARBP1, TBC1D9,
TBL1XR1, TBX3, TCF4, TFPI2, TFRC, TGFB1, TMEM243, TNFAIP2, TPI1, TRA2B, TSR1, TYMP, TYMS, VCAM1, VEGFA, VOPP1, YTHDF1, ZNF239, ZNF331, ZNF532, ZNF573, ZNF83

Down-regulated or lower (246):
ABAT, ACOX2, ACSL5, ACTG2, ADH1B, ADH1C, AK1, AKR1C3, ALDOB, ANO1, AP5M1, APCS, AREG, ARMCX6, ASS1, ATF3, ATP10B, ATP5MC2, BAAT, BBOX1, BIN1, C4BPA, CA12, CALML5, CAMLG,
CAPN2, CARHSP1, CASP1, CASP10, CCR2, CD99, CDC20, CDC45, CDH17, CDKN1B, CEP57, CERS6, CGRRF1, CHI3L1, CHRDL1, CHRNA1, CITED1, CLCA1, CLDN3, CLEC2B, CLIC5, COL14A1, COL9A2, COMMD8, COX7A2,
CRIP2, CRYBG3, CYP1A1, CYP3A4, DAAM1, DAD1, DAPK1, DCN, DEFA6, DLK1, DMAC2L, DNM1L, DSG1, DUSP6, ECM1, EIF1AY, ELF3, ELN, EMP1, ENPP1, EPHB2, EPS8, F2R, F2RL1, FABP1,
FAR2, FBLN5, FBXL12, FCGBP, FLG, FLNC, FMO5, FN1, GAB2, GABRP, GATA6, GEM, GGCT, GNAI1, GPA33, GPX7, GSTA4, GSTZ1, HAUS4, HMG20B, HOXD1, HPGD, HS1BP3, HSD17B12, HSPA13,
IFI27, IGF1, IGFBP2, INPP4B, ITM2A, ITM2C, JAM2, KDM5D, KHDRBS3, KIF14, KLK11, KLK5, KRCC1, KRT1, LAMA3, LAMP2, LCN2, LGALS1, LGALS3, LGALS4, LMCD1, LPIN1, LRIG1, LRRN3, MAB21L2,
MAMLD1, MAPKAPK2, MATN2, MBP, MCTP1, MEIS2, MFAP2, MFAP4, MMRN1, MPST, MT1E, MTA1, MTUS1, MUC13, MYB, MYO5C, MYOF, NAT1, NCF4, NDUFB1, NDUFB7, NECTIN3, NES, NPY, NR5A2,
NT5E, OLFM4, OSR2, OXA1L, OXTR, PCK1, PCM1, PCSK1N, PDGFRA, PDGFRL, PDLIM3, PEG10, PGLS, PIPOX, PLCE1, PLSCR4, PMM2, POPDC3, PPL, PRG2, PROM1, PROX1, PRRG1, PSMB8, PTN,
PTPRZ1, PUF60, RAB11FIP1, RAMP1, RBM34, RBP1, REEP1, REG1B, REG3A, REV3L, RGL1, RHOC, RMND1, RNASE1, ROCK2, RPS5, RPS6KA2, RXYLT1, S100A11, S100A14, S100A7, SASH1, SCD5, SCG2, SCG5,
SCGB2A1, SCRG1, SDC1, SF3A2, SH3YL1, SLC25A6, SLC27A2, SLC5A6, SLC67A1, SLC75A1, SMAD2, SOX10, SPINK1, SRPX, STK38L, SV2C, SYNJ2, SYNM, TAC1, TANK, TAX1BP1, TECR, TES, TFF3, TGFBR2,
TGFBR3, TMOD1, TNKS, TP53I3, TPPP3, TPSAB1, TRAPPC3, TSPAN3, TST, TUBA1A, TUBB2A, TUBB2B, TXNIP, TYRP1, UCHL1, UGT2B15, VSIG4, VTCN1, VWA5A, WASHC3, WDTC1
